# Genes Common In Human And Mouse Microglia PMID28671693

Organism: Mus musculus
Source: Enrichr library HDSigDB Mouse 2021
Set type: gene signatures collected for Huntington's disease research
Resource: https://www.hdinhd.org/

Genes (685):
Sp140, Tmem106a, Sh3bp2, Gabrr2, Cd40, Mmp14, Batf3, Ltc4s, Cybb, Pstpip1, Mrc2, Arhgap22, Loxl3, Igsf10, Adprh, Chrne, Cd180, Susd6, Sat1, Ninj1, Spp1, Hk2, Tmigd3, Slc25a19, Nbeal2,
Serpinb9h, Zc3h12d, Mx2, Man2b1, Gbp5, Treml4, Itgam, Cmklr1, Pald1, Slc18a1, Prkcd, Btk, Pik3cg, Pla2g4a, Cysltr1, Tyrobp, Samd9l, Il18rap, Apoc1, Tgfbr2, Rcsd1, Prickle3, Nfatc1, Tmc8, Susd3,
Card11, Ryr1, Scimp, Stab1, Snord61, Mmp9, Slc8b1, Msr1, Adpgk, Treml1, H2ac4, Myo9b, P2ry12, Slco2b1, Fgd2, Srgn, Nlrp3, Bnc2, Tgfbr1, Treml2, Tcirg1, Cideb, Tor4a, Engase, Epsti1,
Tlr3, Sap25, Fgl2, Piezo1, Tbx19, Haao, Gbp2b, Xaf1, Alpk1, Slc11a1, Gngt2, Maml3, Lamp3, Ripk3, Mettl27, Cebpd, Lpar2, Axl, Ncf2, Rin3, Lcp1, Plk3, Acy3, Cnpy3, Cd68,
Plac8, Stac3, Vav1, Fli1, S100a9, Mlxipl, Fxyd5, Trim6, Ptpn18, Lair1, Selplg, Nod2, Mrc1, Lpar6, Tfec, Tlr7, Zbp1, Casp4, Samsn1, Cxcl16, Il15ra, Il4i1, Hlx, Hcar2, Stag3,
Baz1a, Cd86, Ms4a7, Prkd3, Snx20, Pik3cd, Tnfrsf8, Pou2f2, Slc37a2, Ptpn6, Gbgt1, Pmaip1, Cxcr2, Btg2, Ptger4, Catip, Col8a2, Rnf135, Gdpd3, P2ry13, Apbb1ip, Il6, Cotl1, Bcl3, Spns3,
Olfml2b, Mcm5, Dennd3, Cass4, Adgre1, Sipa1, Bik, Nuak2, Clic1, Myd88, Bmp2k, Pim1, Prr15, Itpr2, Folr2, Mknk1, Pik3r6, Parp9, St6gal1, Syt6, Unc13d, Socs6, Ifngr1, Rgs10, Fam111a,
Nlrc5, Abhd15, Adap2, Mep1a, Cped1, St14, Tnfsf8, C3, Sh3tc1, H2ac13, Trib1, Ltbp2, Slc1a5, Gpr65, Il1r2, Cd163, Tmem71, Ppp1r3b, Slc15a3, Sp100, Myo1g, Ncf4, Xirp1, Osm, Hfe,
Gimap1, Cd74, Spn, Cxcl12, Ptafr, Il2rg, Gmfg, Cd300lf, Myof, Lrrk1, Pced1b, Smagp, Rhoh, Rhbdf2, Hk3, P3h2, Hmox1, Ucp2, Card6, Spi1, Arhgap27, Inka1, Cep55, Rgs19, Igsf6,
Slc9a9, Slc29a3, Tgfb1, Tnni2, P2rx4, Pik3ap1, Mfsd6l, Duox2, Gcnt2, Npl, Rbm47, Tmem51, Dok2, Rasgrp4, Slc2a5, H2bc14, Slc12a9, Cd37, Atp2a3, Mfng, Irak3, Lrrc25, Arhgap24, Kcnk13, Rnf213,
Lat2, Laptm5, Pfpl, Stat5a, Cdk2, Dtx3l, Efna4, Irf8, Scarf1, Parp10, Nfkb2, C1qa, Grhl3, Mmp2, Ccl8, C3ar1, Ly96, Grap, Stat6, Nlrc4, Dapp1, Rab20, Ly86, Itgb3, Gpr183,
Adgrg1, Cdkn2a, Nfatc2, Uba7, Arhgdib, Grn, Zc3h12a, Plxdc2, Mertk, Fam110a, St8sia4, Hhex, Gimap6, Prdm1, Ebi3, Oas2, Cracr2a, Gpr84, Ddb2, Fmnl3, Nfkbid, Plcb2, Zfp36l2, Arhgap30, Mthfd1l,
Pdgfb, Ppp1r15a, Pmel, Reep4, Fmnl1, Vasp, Mycl, Angptl6, Bcl2l12, Adcy7, Ccr1, Coq2, Cd300c, Tnfsf14, Pcdh12, Gna15, Vamp8, Cd5l, Ctsz, Neat1, Cytip, Hck, Acrbp, Tnfrsf1a, Rab3il1,
Erp27, Fermt3, Cd300ld4, Lyve1, S100a8, Ankrd44, Itgb7, Dennd1c, Niban1, Maf, Gpr160, Aim2, Il3ra, Arap1, Trem2, Nabp1, Slamf8, Spata13, Ikbip, Cx3cr1, Irf1, Cebpb, Clec7a, Havcr2, Zfhx3,
Blnk, Ccl4, Myo7a, Cd33, Socs1, Cldn7, Ceacam2, Il1b, Icam1, Cd4, Tmem156, Nmi, Cd84, Plxnb2, Lpcat2, Capns2, Pygl, Atg16l2, Hamp2, Il18, Elf1, Rac2, Sash3, Nrros, Fhod1,
Gal3st4, Lipc, Il16, Ccdc88b, Ptgs1, Mlkl, Mis18bp1, Ccl11, Fgd3, Olfml3, Abi3, Elf4, Map3k8, Clec9a, Gmip, Fcgr2b, Asgr2, Tlr2, Cebpa, Csk, Tnfaip3, Clec5a, Tifab, Dennd2d, Parvg,
Arhgap25, Fam72a, Ccr2, Lyn, Was, Pld4, Tmem176a, Vnn1, Csf3r, Unc93b1, Tmco4, Alox5, Hacd4, Hcst, Plvap, Abcc4, Relt, Csf2rb2, Tagap, Tnfaip8, Rasal3, Cd300a, Kcnk6, Lyl1, Lhfpl2,
Kctd12, Plek, C1qc, Il18bp, Slc2a9, Syk, Rgs1, Tmc6, Runx2, Capg, Cgas, Fuom, Arl5c, Itgb2l, Sting1, Syngr2, Cd53, Tmem52b, Arid3a, Slc7a7, Arhgap4, Sla, Fzd2, Apobr, Atp11c,
Plcg2, Arhgef1, Ikzf1, Enpp1, Trpv4, Cd93, Mir142, Parp14, Ppp1r13l, Derl3, Dock11, Ascl2, Fgr, Pik3r5, Serpine1, Arpc1b, Lgals9, Rnf166, Elk3, Ildr1, Mob3c, Arl11, S100a11, Sp110, Trpv2,
Trim21, Cish, Nfkbiz, Parp4, Parp12, Tle3, Cebpe, Olr1, Dusp1, Rcn3, Shkbp1, Cyfip1, Sqor, Trim12a, Ddx43, Fcer1g, Csf2ra, Tmem86a, Calhm6, Cxcr4, Mybph, Zmynd15, Tnfaip8l2, Bmyc, Il17ra,
Rpgrip1, Adrb2, Il13ra1, Steap3, Tgif2, Arid5a, Fos, Trabd, Patl2, Rab32, Ifi30, B4galt1, Capns1, Runx1, Tlr6, P2rx1, Pter, Alox5ap, Mical1, Plaur, Itgax, Klhl6, Dab2, Ltbr, Tnfaip2,
Psd4, Ehbp1l1, Prox2, Nckap1l, Rreb1, Adamtsl4, Ccl2, Eng, Bhlhe41, Spint1, Tmem176b, Cd80, C5ar1, Zfp36l1, Def6, Clec2f, Rnase6, Serpinf2, Il1a, Ctsc, Casp8, Gpr34, Batf, Map3k14, Coro1a,
Cyba, Zfp36, Mybpc3, Tgfbi, Cd302, Gpr82, Arhgap15, Iqgap2, Hpgds, Plau, Stxbp2, Colgalt1, Anxa9, Fchsd1, Vash1, Gab3, Cmtm3, Tspan32, Tmem150b, Fam78a, Chek2, Pfkfb3, Myo1f, Ccdc73, A2m,
Cmtm7, Rab42, Ctss, Ncf1, Otulinl, Il27, Bst2, Dock2, Dlec1, Arhgap9, Procr, Slc17a9, Tnfrsf1b, Ccr5, Esr1, Smad6, Bmf, C9, Traf3ip3, Gimap3, Themis2, Mir17, Ctsh, Dok3, Abcb4,
Tmem119, Stk10, Irf5, Srgap2, Frrs1, Arrb2, Itga5, Fbp1, Cyth4, Wnt5a, Jak3, Ikbkb, Arhgef40, Rassf1, P2ry6, Tmem37, Ptpn7, Csf1r, Slc16a13, Arhgef19, Tlr5, Prkch, Il23a, Kcnn4, Tnfrsf12a,
Ccl22, Tep1, Il1rn, Lcp2, Itpripl2, Akna, Bin2, Creb3l2, Fam149a, Pilrb2, Rgl3, Disc1, Dock8, Lrg1, Arhgap6, Cdcp1, Tmem154, C5ar2, Tlr1, Rnf122, Pnp, Kifc5b, Cd300lb, Lsp1, Hcls1,
Fes, Milr1, Casp1, Sh2b3, Il10ra, Entpd1, Il21r, Aldh3b1, Tbxas1, Sytl3, Tent5a, C1qb, Sfmbt2, Brca2, Fcgrt, Nat1, Btbd19, Slc16a3, Card9, Nfam1, Slc43a3, Dok1, Cklf, Tal1, Kynu,
Cdkn1a, Mthfd2, Nod1, Eif4ebp1, Pycard, Scamp2, Ccrl2, Cd14, Naga, Slc12a7

Study: PMID:28671693
